Organism: Homo sapiens
Source: DSigDB
Evidence: expression signature from Connectivity Map microarrays

Down in HL60 cells (3):
ATM, AK2, LRRC37A3

Up in HL60 cells (1):
- APP (amyloid beta precursor protein)

Down in MCF7 cells (2):
RPS10, RPS11

Down in PC3 cells (1):
- GRAMD1B (GRAM domain containing 1B)

Compound: nadolol
